Organism: Homo sapiens
Source: Enrichr library LINCS L1000 Chem Pert Consensus Sigs
Set type: genes differentially expressed after treatment with a drug or compound
Resource: https://maayanlab.cloud/sigcom-lincs/#/Download

Up-regulated or higher (246):
G0S2, CEACAM5, ITGB1BP1, S100A8, APOC2, SLC2A1, S100A2, ASS1, SERPINA6, ITM2A, COL6A3, CX3CR1, RET, DLK1, GNAS, MX1, ABCA8, PRR11, SCGB1D2, GGH, SPOCK2, RGS1, AMZ2, COL9A3, TGFBI,
IL7R, HOPX, GPM6B, CILP, ID1, ACACB, METRN, PRDX2, KRT5, LTB, FBXW12, CNOT7, TMEM45A, FAM162A, LYPLA1, LXN, RGS16, UPP1, MSLN, SNAP25, TMEM255A, CASP1, SCGB2A1, FSTL1, TIMP4,
NDE1, CNPY3, GOLGA8H, ARHGDIB, NES, KLRK1, TOB1, IKBKE, S100A4, CDC7, VWA5A, TRIM29, SERPINB5, GSTZ1, AGA, TCF7, ESR1, ANXA6, HLA-C, TNC, DIPK1A, CLU, BCHE, POLE2, ATP8B1,
KLRB1, PLS3, PPT1, IRF7, MXRA7, SNAI2, LGALS3, ATRAID, ID3, SFRP1, GGCT, PEG3, MIA, ENPP1, SELL, S100B, MFAP4, P2RX5, LRRC17, PRIM1, ABHD17A, GPX4, NUCKS1, COL5A2, PLAAT3,
CXCL12, DCK, IFIT1, OPN3, KRT10, MATN2, ZBTB20, CKLF, ZIC1, RUFY3, IFI6, CD53, CD247, AGT, GSTT1, OPHN1, SERPINF1, TAOK1, TMT1A, CXCL14, FABP5, LYZ, C3, SPRY4, SPARCL1,
GTPBP8, USP7, FABP7, HTRA1, IFITM1, VAMP1, HAUS2, SYNM, SCD5, SPRY2, ZNF160, ISCU, SPON2, TF, CEACAM7, PSMB9, TXNIP, AQP3, ARHGEF40, VEGFA, GPX1, LGALS1, PHLDA1, JCHAIN, LSM5,
DDX60, SLPI, ALDH2, SMC1A, CD320, GNG12, MBP, SH3BGRL3, ABHD6, KLF2, PDPK1, STK10, GINS1, CYTL1, CD3D, DEGS1, IFITM2, COL6A2, SPARC, GUSB, ISG15, CYCS, IFITM3, POLR2L, STUB1,
OAS1, RNH1, CCL19, FCGBP, SEZ6L2, PLAC8, CDH1, BEX1, NSG1, DDX21, RPL36, STK17A, ITM2C, LCK, ECM1, HMG20B, HSD17B8, IMPA1, RGS4, LAT2, KRT14, CRABP2, GPX3, PTGDS, SCG2,
PDLIM3, APOD, ZAP70, PLP1, COL3A1, PLA2G2A, ADAT1, GTF2H5, CLCA1, NDRG2, DNAJA3, A2M, NBL1, OAS3, ID4, GMFG, PCOLCE, WIPF1, IFI44L, COX7B, LAMP5, ADGRG2, SCGB2A2, TYROBP, FLNC,
IFI27, NUP85, SERPINA1, FABP4, AMPD3, CPS1, C2CD5, DSG3, WASHC4, LST1, SELENOW, IRF9, KRT1, REEP1, ATG3, SNRNP25, NAT1, RGS5, GEM, MSX1, PDGFRA

Down-regulated or lower (243):
NUSAP1, SLC7A7, GASK1B, ACP1, SLC7A11, GOLGB1, PITX2, TNFRSF11B, ITFG1, TGFBR2, PARVB, SULF1, CARMIL1, SCYL2, DNAJC6, CYP1B1, GAB2, ELMO1, B3GNT2, VDR, GLUL, ABCC1, EMX2, AGR2, PDK4,
CCN3, TPR, HACD3, FOSL2, RRS1, UBR5, PPP6C, GOLGA8A, SH3GLB2, ACLY, SPOCK1, PDGFC, KDM3A, OPLAH, CXCL3, DEPTOR, GPRC5A, INSR, POSTN, STARD7, GPNMB, MEGF9, KRT19, APOE, MKI67,
TNS3, AKR1C3, CAV2, FLNA, EIF5B, MYB, SPINT1, NSDHL, TUFT1, PKP4, CDCP1, TANC2, NUDT9, CPD, FRMD4B, TIMM9, GRK2, CTTN, TSC22D1, PGC, TNNT1, CADM1, TGM2, DRAM1, CALCRL,
MEF2A, CPB1, BAG3, SLC25A36, MCCC1, CHKA, TPD52L1, AMACR, RAB11FIP2, ABCC5, SPEN, EPAS1, DNAJB6, BICC1, SCD, PAPSS1, IFT57, MYO1D, LRPPRC, PRSS21, STIMATE, SORT1, SPINT2, PMM2, GDE1,
CXCL13, GALNT12, CYBRD1, SMARCA2, SLIT3, HSPA4, FHOD3, LTBR, PNN, NFE2, TPBG, TMEM135, FGD6, UCHL1, ASNS, APBB2, TGFB1, ATP2B1, ARHGEF3, SOCS2, CES1, SLC39A8, HPSE, HIC2, CANX,
ZNF589, LRP12, TFRC, TMEM259, BIK, OGT, KPNA4, ESRP1, MALL, JUNB, AFTPH, CD2AP, SLC7A1, CDC42EP3, RAB11FIP1, TRIB3, ALDH1A1, SLCO4C1, MYO5A, CXCL2, PFKL, CDH13, CEACAM6, PAWR, TBL1XR1,
IL1R1, TAGLN2, DNAJA1, LRBA, CREG1, EIF4G1, HIPK3, LAMP3, KCNN4, DNASE2, HDGFL3, COL15A1, POLR2I, TNFAIP2, ENPP2, MCOLN1, FKBP1A, HSPH1, MAP3K1, EIF5, TMEM127, PAFAH1B1, SLC27A2, HSPA8, ZNF165,
HECA, ARL8B, GNAI1, RNF7, WWC1, HP, GSTA1, SIK1, SLIT2, PTBP3, CPT1A, UGT8, RARRES1, KCNJ15, MYO5C, COQ8A, UBE2E3, E2F2, CDK19, SORBS2, ICA1, CALB1, GALNT14, ALCAM, FOXC1,
TNNC1, ILF2, HSPD1, GATA6, PKM, SLC25A46, BASP1, FZD6, DIO2, LRRC8B, KLHL24, EPCAM, SS18, PSME4, CTSZ, ODC1, COL4A5, PTGER4, PELO, PNPLA6, TOX3, NFATC4, CCL18, COPA, EXOSC4,
HTATIP2, CLDN1, EMCN, PRAME, MEF2C, GPI, NIPBL, ANXA3, USP34, STC1, CCDC6, FAR2, FUCA1, TRAK1, DLD, CACNA1D, ABCG1, ACACA

Gene list: SC-12267
